Set: Diammonium Glycyrrhizinate_NCI-H596
Species: Homo sapiens
Database: Harmonizome dataset Tahoe Therapeutics Tahoe 100M Perturbation Atlas
Description: Diammonium Glycyrrhizinate perturbation in NCI-H596 cell line (Tahoe Therapeutics)
Set type: drug perturbation
Association: gene-drug perturbation associations by differential expression of gene following drug perturbation
Measurement: gene expression by RNA-seq

Increased expression (100):
- CXCL8 (C-X-C motif chemokine ligand 8)
- VIM (vimentin)
- GBE1 (1,4-alpha-glucan branching enzyme 1)
- FNDC3B (fibronectin type III domain containing 3B)
- MT2A (metallothionein 2A)
- CDH13 (cadherin 13)
- FN1 (fibronectin 1)
- PITPNC1 (phosphatidylinositol transfer protein cytoplasmic 1)
- PDE10A (phosphodiesterase 10A)
- PLOD2 (procollagen-lysine,2-oxoglutarate 5-dioxygenase 2)
- EXT1 (exostosin glycosyltransferase 1)
- ELL2 (elongation factor for RNA polymerase II 2)
- KMT2C (lysine methyltransferase 2C)
- NDRG1 (N-myc downstream regulated 1)
- ENO1 (enolase 1)
- SERPINE1 (serpin family E member 1)
- TRIO (trio Rho guanine nucleotide exchange factor)
- AKAP12 (A-kinase anchoring protein 12)
- ITGA2 (integrin subunit alpha 2)
- PABPC1 (poly(A) binding protein cytoplasmic 1)
- GLIS3 (GLIS family zinc finger 3)
- MYOF (myoferlin)
- EFNA5 (ephrin A5)
- IGFBP3 (insulin like growth factor binding protein 3)
- PRRC2C (proline rich coiled-coil 2C)
- NKD1 (NKD inhibitor of Wnt signaling pathway 1)
- KCNMA1 (potassium calcium-activated channel subfamily M alpha 1)
- MYO1E (myosin IE)
- RPS6 (ribosomal protein S6)
- LAMA4 (laminin subunit alpha 4)
- YBX3 (Y-box binding protein 3)
- ABL2 (ABL proto-oncogene 2, non-receptor tyrosine kinase)
- RACK1 (receptor for activated C kinase 1)
- AHNAK (AHNAK nucleoprotein)
- PTGS2 (prostaglandin-endoperoxide synthase 2)
- PALM2AKAP2 (PALM2 and AKAP2 fusion)
- LOC102724023 (glutamine amidotransferase class 1 domain containing 3B)
- SLTM (SAFB like transcription modulator)
- GOLGA4 (golgin A4)
- EHBP1 (EH domain binding protein 1)
- PDE4D (phosphodiesterase 4D)
- TPT1 (tumor protein, translationally-controlled 1)
- DSCAM (DS cell adhesion molecule)
- RPS8 (ribosomal protein S8)
- TMSB10 (thymosin beta 10)
- RPLP1 (ribosomal protein lateral stalk subunit P1)
- SEPTIN9 (septin 9)
- HERC4 (HECT and RLD domain containing E3 ubiquitin protein ligase 4)
- GMDS (GDP-mannose 4,6-dehydratase)
- ASPH (aspartate beta-hydroxylase)
- AKAP13 (A-kinase anchoring protein 13)
- DOCK5 (dedicator of cytokinesis 5)
- MAML3 (mastermind like transcriptional coactivator 3)
- BRIP1 (BRCA1 interacting DNA helicase 1)
- SLC25A37 (solute carrier family 25 member 37)
- SPAG9 (sperm associated antigen 9)
- LPP (LIM domain containing preferred translocation partner in lipoma)
- NIPBL (NIPBL cohesin loading factor)
- INHBA (inhibin subunit beta A)
- EGFR (epidermal growth factor receptor)
- IGF2BP2 (insulin like growth factor 2 mRNA binding protein 2)
- MKLN1 (muskelin 1)
- NALF1 (NALCN channel auxiliary factor 1)
- EZR (ezrin)
- SLC38A2 (solute carrier family 38 member 2)
- FMNL2 (formin like 2)
- LMNA (lamin A/C)
- OXR1 (oxidation resistance 1)
- NSMCE2 (NSE2 SUMO ligase component of SMC5/6 complex)
- MYCBP2 (MYC binding protein 2)
- CANX (calnexin)
- WWTR1 (WW domain containing transcription regulator 1)
- ITGB1 (integrin subunit beta 1)
- RUNX1 (RUNX family transcription factor 1)
- RPL26 (ribosomal protein L26)
- MACF1 (microtubule actin crosslinking factor 1)
- HSP90AB1 (heat shock protein 90 alpha family class B member 1)
- DOCK4 (dedicator of cytokinesis 4)
- MEF2A (myocyte enhancer factor 2A)
- FRMD4A (FERM domain containing 4A)
- RASA3 (RAS p21 protein activator 3)
- PIAS1 (protein inhibitor of activated STAT 1)
- B2M (beta-2-microglobulin)
- ANKRD12 (ankyrin repeat domain 12)
- RBPJ (recombination signal binding protein for immunoglobulin kappa J region)
- SPTBN1 (spectrin beta, non-erythrocytic 1)
- EPS8 (EGFR pathway substrate 8, signaling adaptor)
- NAP1L1 (nucleosome assembly protein 1 like 1)
- SLK (STE20 like kinase)
- AGAP1 (ArfGAP with GTPase domain, ankyrin repeat and PH domain 1)
- KMT2E (lysine methyltransferase 2E (inactive))
- RPL35A (ribosomal protein L35a)
- DCBLD2 (discoidin, CUB and LCCL domain containing 2)
- CTNND1 (catenin delta 1)
- P4HA1 (prolyl 4-hydroxylase subunit alpha 1)
- ERO1A (endoplasmic reticulum oxidoreductase 1 alpha)
- NF1 (neurofibromin 1)
- LAMB3 (laminin subunit beta 3)
- TPM4 (tropomyosin 4)
- WWP2 (WW domain containing E3 ubiquitin protein ligase 2)

Decreased expression (100):
- GAPDH (glyceraldehyde-3-phosphate dehydrogenase)
- UBC (ubiquitin C)
- PTMA (prothymosin alpha)
- SLC2A3 (solute carrier family 2 member 3)
- WAC (WW domain containing adaptor with coiled-coil)
- ADAM10 (ADAM metallopeptidase domain 10)
- HSPA5 (heat shock protein family A (Hsp70) member 5)
- RPL31 (ribosomal protein L31)
- POLR2A (RNA polymerase II subunit A)
- NUP58 (nucleoporin 58)
- ARHGEF12 (Rho guanine nucleotide exchange factor 12)
- ACTN4 (actinin alpha 4)
- RNF213 (ring finger protein 213)
- ROCK1 (Rho associated coiled-coil containing protein kinase 1)
- SRPK2 (SRSF protein kinase 2)
- SMYD3 (SET and MYND domain containing 3)
- TAX1BP1 (Tax1 binding protein 1)
- RLF (RLF zinc finger)
- SETD5 (SET domain containing 5)
- ROBO2 (roundabout guidance receptor 2)
- NCOA3 (nuclear receptor coactivator 3)
- GPC6 (glypican 6)
- HDLBP (high density lipoprotein binding protein)
- HDAC9 (histone deacetylase 9)
- MCL1 (MCL1 apoptosis regulator, BCL2 family member)
- EIF2AK2 (eukaryotic translation initiation factor 2 alpha kinase 2)
- RTN4 (reticulon 4)
- TXNIP (thioredoxin interacting protein)
- ANXA2 (annexin A2)
- HNRNPA2B1 (heterogeneous nuclear ribonucleoprotein A2/B1)
- ADAM9 (ADAM metallopeptidase domain 9)
- HNRNPH1 (heterogeneous nuclear ribonucleoprotein H1)
- CALM1 (calmodulin 1)
- MAP4 (microtubule associated protein 4)
- ELOF1 (elongation factor 1)
- NPM1 (nucleophosmin 1)
- RNASE1 (ribonuclease A family member 1, pancreatic)
- CCNI (cyclin I)
- TOP6BL (TOP6B like initiator of meiotic double strand breaks)
- PTPN1 (protein tyrosine phosphatase non-receptor type 1)
- COG5 (component of oligomeric golgi complex 5)
- LDHA (lactate dehydrogenase A)
- HSP90AA1 (heat shock protein 90 alpha family class A member 1)
- ASCC3 (activating signal cointegrator 1 complex subunit 3)
- USP34 (ubiquitin specific peptidase 34)
- RPL23 (ribosomal protein L23)
- TTC3 (tetratricopeptide repeat domain 3)
- PARD3 (par-3 family cell polarity regulator)
- MORF4L2 (mortality factor 4 like 2)
- MYO6 (myosin VI)
- SRRM2 (serine/arginine repetitive matrix 2)
- TMTC2 (transmembrane O-mannosyltransferase targeting cadherins 2)
- RPS27A (ribosomal protein S27a)
- CNOT4 (CCR4-NOT transcription complex subunit 4)
- LRBA (LPS responsive beige-like anchor protein)
- ROBO1 (roundabout guidance receptor 1)
- SEMA3A (semaphorin 3A)
- VMP1 (vacuole membrane protein 1)
- ACTG1 (actin gamma 1)
- DST (dystonin)
- MAML2 (mastermind like transcriptional coactivator 2)
- KDM3A (lysine demethylase 3A)
- NRG3 (neuregulin 3)
- SND1 (staphylococcal nuclease and tudor domain containing 1)
- SDK1 (sidekick cell adhesion molecule 1)
- MYH9 (myosin heavy chain 9)
- TSC22D2 (TSC22 domain family member 2)
- YWHAZ (tyrosine 3-monooxygenase/tryptophan 5-monooxygenase activation protein zeta)
- GPHN (gephyrin)
- MED13L (mediator complex subunit 13L)
- ZNF292 (zinc finger protein 292)
- NFAT5 (nuclear factor of activated T cells 5)
- GLS2 (glutaminase 2)
- RAB7A (RAB7A, member RAS oncogene family)
- HLA-B (major histocompatibility complex, class I, B)
- ZBTB20 (zinc finger and BTB domain containing 20)
- TPI1 (triosephosphate isomerase 1)
- IGFBP5 (insulin like growth factor binding protein 5)
- GSK3B (glycogen synthase kinase 3 beta)
- COPA (coat protein complex I subunit alpha)
- NPEPPS (aminopeptidase puromycin sensitive)
- GIGYF2 (GRB10 interacting GYF protein 2)
- TXNRD1 (thioredoxin reductase 1)
- JMJD1C (jumonji domain containing 1C)
- NLGN1 (neuroligin 1)
- ARID1B (AT-rich interaction domain 1B)
- ATP2B1 (ATPase plasma membrane Ca2+ transporting 1)
- PKM (pyruvate kinase M1/2)
- RBM25 (RNA binding motif protein 25)
- PTK2 (protein tyrosine kinase 2)
- IMMP2L (inner mitochondrial membrane peptidase subunit 2)
- ATXN1 (ataxin 1)
- PGK1 (phosphoglycerate kinase 1)
- UBE2D3 (ubiquitin conjugating enzyme E2 D3)
- RPL37A (ribosomal protein L37a)
- PDE8A (phosphodiesterase 8A)
- EEF2 (eukaryotic translation elongation factor 2)
- SLC38A1 (solute carrier family 38 member 1)
- FMN1 (formin 1)
- PDLIM5 (PDZ and LIM domain 5)
